# CDKN1C

Organism: Homo sapiens
Source: CM4AI KOLF21J CRISPRi Gene Perturbation Atlas, Harmonizome

Up-regulated genes (273):
MAJIN, CLDN22, NR3C2, SPMIP3, CITED1, GPR55, FNDC1, ATOH7, MYL7, TSKS, ANKRD2, GZMM, TMPRSS3, ASB12, GOLGA8N, MYB, ERICH6B, DDC, ETV7, RTP3, CSRP1, CCDC106, MATR3, NDRG1, SYCP3,
NOD2, DLEC1, OIT3, HSPB9, TCN1, FPR1, CATSPERH, LRRC56, BCL11A, P2RX3, VWA1, HNMT, HTRA4, TNNI1, VWF, GCNT7, CPA2, ROMO1, EPCIP, OR2J3, LOC124902436, CYP4F22, SMIM43, ASPA, PTGS2,
PPP1R14C, CD226, DES, TRIM10, ALDH9A1, CELA1, MLLT6, ISY1, FIMP1, KRT86, SEC14L3, PKP1, PHOX2A, TTC29, SLC9A3, SRSF6, S100A3, PRRX1, SYNE2, CEP76, NR1I2, ABRA, TEKT2, RAB38, EXTL2,
SPATA9, TAL1, OR5B2, GDAP1L1, LSAMP, EFCC1, MYC, CASR, PCDHB12, CSMD3, CES4A, CFAP74, ATAT1, C2orf80, FN1, MAGI1, FAM25G, OTUD6A, RLN1, SH2D7, KRT222, SERPIND1, LIN7C, TMEM259, KCNV1,
CMPK2, MKRN3, RASL11A, GPR37L1, P2RY2, MPV17L2, WDR64, ITLN2, SCGB1A1, BHLHA9, MAGI2, CYP2E1, NANOS2, CPSF4L, SLC22A1, CYP26B1, RIIAD1, HAS1, TTC22, CD19, TUBB1, ABCA8, HMX1, MTTP, OMA1,
HNRNPDL, DEFB109B, ALDH3B1, HIPK1, FRMD7, MCHR2, ZNF19, TXNDC8, P2RY11, GC, RAB6D, WDFY4, VSTM5, ZNF620, UBXN10, RNASE9, TIMD4, SPOCK2, CCR6, TSPAN1, ZMAT3, TEDC1, ITGBL1, SOX18, CCN5,
NIBAN3, DNAAF1, UBE2S, CASP4, CLDN14, GH2, LMNB2, CLCA1, MRPS34, SCAP, RGPD6, CHRFAM7A, BTNL3, PNPLA1, CD27, SRSF4, GABRB2, TECRL, NKPD1, MSC, EPHA10, HPR, LY6L, GFRAL, IGFL3,
ASNS, KCNK7, ADAM23, DNAAF6, SLC4A1, LGALS12, ANKRD26, DYDC1, CCDC154, RNASE1, BRDT, TLR8, ZFP92, NKD1, ARHGAP36, TPTE, CXCR6, CDC20B, BAMBI, SIRAL1, TIMM23, COPZ1, LRRC63, TMPRSS11A, PGM5,
SPRR2G, PRPSAP2, ACSS1, GCM1, KCNJ9, BCL2L15, VSTM4, SNX32, DYNLRB2, EVPLL, PLCXD3, NFATC2IP, MAMDC4, LGALS14, PDE1B, P2RX6, H1-6, TMPRSS15, IL21R, CD8A, TTLL3, CRYBA1, GSC, OR2D2, ZNF648,
CCNO, KCND2, ASB9, MB, ABCA4, ISL1, DENND10, PARP10, PADI4, C4orf50, SPTBN5, GNG8, NT5E, ITIH6, NANOGNB, C2CD4D, TNFRSF19, SFTA2, CRTAM, VTCN1, APOH, PRRT4, CXCR2, SPAM1, ZNF792,
PRKCA, FRMPD1, CYBB, CFAP157, DDX19A, ANKS4B, TTK, SLC7A9, RNPEPL1, GORASP2, KCNE2, CABS1, NUTM2D, PURG, CPNE6, RNF39, GCOM1, IL1R2, NPR3, AOC1, TMEM82, ZAN, OVOL3
